# Levodopa-1000 mg/kg in Water-Rat-Brain-3d

Organism: Rattus norvegicus
Source: Enrichr library DrugMatrix
Set type: genes differentially expressed in rat or human cells and tissues after a compound
Resource: https://ntp.niehs.nih.gov/drugmatrix/

Up-regulated or higher (286):
Abhd8, Acly, Adnp, Adora3, Agpat1, Akt1, Aldoc, Alg2, Ankrd13c, Ankrd46, Apoa1, Apod, Araf, Arf5, Arfgap1, Arhgap39, Arhgap44, Arl8a, Asic3, Atp1a2, Atp1a3, Atp5mc3, Atp5mf, Atp5pb, Atp5po,
Atp9b, Axin1, Baat, Bach1, Banf1, Bcas1, Bex3, Bsg, Bsn, Btbd2, C17h6orf62-ps1, C19h1orf198, C1qbp, Calm3, Camk2n1, Camta2, Cbx6, Ccdc136, Ccdc47, Cd63, Cd74, Cdipt, Cfl1, Chd3, Chst10,
Clcn1, Clu, Cnksr2, Cnot10, Col4a1, Copa, Cox5a, Cspg5, Csrp1, Ctdsp1, Ctnna1, Ctxn1, Cxxc5, Cycs, Dapk1, Dazap1, Dbndd2, Ddx1, Dennd5a, Desi2, Dnaaf9, Dpf1, Dusp7, Dynll1, Dyrk2,
Dzip1, Efr3a, Eif5, Ergic1, Exosc4, Fam107a, Fam193a, Fam89b, Fancc, Fbxw11, Fez1, Fn3k, Fos, Foxa3, Gabbr1, Galnt16, Gamt, Gda, Git1, Glul, Glyr1, Gstm1, Gstp1, Guk1, Hand1,
Hcfc1r1, Hectd1, Herc3, Higd2a, Hmga2, Hnrnpk, Hnrnpm, Hrg, Hrk, Iars1, Igfbp2, Igfbp5, Ina, Ipo4, Ipo7, Iqsec2, Irak1, Isca2, Itih3, Kdelr1, Pnp, Kmt2b, Laptm4b, Lgi3, Limk1,
LOC685548, Lrrc4c, Lzts2, Mag, Map1a, Map2k1, Map3k12, Marchf6, Mast3, Mast4, Mbd3, Mbp, Mdh1, Med25, Miga2, Mmd2, Mrfap1, Mrps18a, Mrps5, Mt3, Mxd4, Myadm, Myh9, Mypop, Ncoa1,
Ndufa3, Ndufa5, Ndufb11, Ndufb8, Ndufs7, Nedd4, Nefm, Nfe2l1, Nherf1, Nisch, Nlgn2, Nme2, Nnat, Nop10, Nrep, Ntmt1, Nus1, Opcml, Oprl1, Pabir1, Pcbp4, Pcmtd2, Pcsk1n, Pecr, Pfdn1,
Pgam1, Pgap6, Pgk1, Phlda3, Pianp, Pias1, Pip4k2a, Pip5k1c, Pitpnm1, Pkp4, Plec, Plekhg5, Pon2, Popdc2, Ppp1r14a, Ppp1r9b, Prdx2, Prrt1, Ptgds, Ptpn11, Purg, Rab5a, Rab6a, Rack1, Rad23b,
Ranbp9, Rap1gap, Rdh14, RGD1561181, Rims1, Rit2, Rmdn3, Rmnd5a, Rnasek, Rnf10, Rnf112, Rpl10a, Rpl23, Rps17, Rps3a, Scn1b, Scn3b, Septin4, Serpini1, Sert1, Setd1a, Sfxn5, Shank3, Slc12a5, Slc48a1,
Slc6a1, Slu7, Smad5, Sncb, Snrpel1, Snx3, Snx5, Son, Sorbs1, Sptbn1, Sptbn2, Src, Srsf11, Stt3b, Sympk, Synj1, Syt4, Syt5, Tacr1, Tagln, Tcf4, Tecpr1, Thada, Timm17a, Tmed9,
Tmem151a, Tmem50a, Tmem50b, Tmem59l, Tmt1a, Tpt1, Trak1, Trappc2l, Trim35, Tsc22d1, Tsen34, Ttc19, Ttyh3, Tuba1b, Txn1, Ube2b, Ubr4, Uchl1, Unc5a, Uqcrh, Use1, Usf2, Usp14, Vim, Vmp1,
Vps29, Vps51, Vsnl1, Wbp2, Wdr13, Wsb2, Ypel3, Zfp180, Zfp330, Zmiz2, Zwint

Down-regulated or lower (314):
Adam15, Adora2a, Alas1, Alcam, Anapc11, Ankmy2, Anp32e, Ap1ar, Ap2m1, Apoe, Arf3, Arhgef3, Arl2bp, Arl6ip5, Arl8b, Armcx3, Arpc1a, Arpin, Atp2b1, Atp5f1a, Atp5mc1, Atp6ap2, Atp6v0b, Atp6v0e2, Atp6v1a,
Atp6v1c1, Atrnl1, B3galnt1, Babam2, Baiap2, Bap1, Bcas2, Bnip3l, Brk1, Btbd1, Btbd10, Bzw2, C18h18orf32, C1qtnf4, Cabp1, Cacna2d1, Cacna2d3, Cadps2, Calb1, Calm2, Camk2n2, Ccng1, Ccni, Ccnt2, Cdc42,
Cdc50a, Cfap36, Chmp5, Chst2, Cisd1, Cisd2, Cnrip1, Copb2, Coprs, Cops4, Copz1, Cox7a2l, Cox7b, Cplx2, Csde1, Ctbp1, Ctnnbl1, Ctsf, Cx3cl1, Cyb561, Cyp51, Dctn5, Ddn, Ddx24, Ddx6,
Degs1, Dlg1, Dnpep, Dus1l, Eif3a, Eif4e, Elmod1, Emc10, Enpp2, Epha5, Faim2, Fam76a, Fbxo11, Fdx2, Fhl1, Fth1, Fyttd1, G3bp2, Galnt1, Galnt11, Gap43, Gars1, Glod5, Gnao1, Gnb1,
Gpm6a, Gpm6b, Gpr85, Gpr88, Gria2, Gsta2, Gucy1a1, H1f0, HIAT1, Hmgb1, Hmgn3, Hp1bp3, Hpca, Hspa8, Htra1, Ibsp, Ift38, Impact, Ints14, Ip6k1, Itm2c, Kcna2, Kcnab1, Kctd1, Kdm5b,
Klc1, Klc2, Klf9, Klhl13, Kmt2e, Kptn, Lamp1, Lbhd2, Ldha, Lmbrd1, Lrrc4b, Lypla2, Lzts1, Manbal, Map1b, Marcks, Med1, Meg3, Men1, Mgat4b, Mob4, Mpc1, Mpnd, Mrpl15, Mrpl16,
Mtcl1, Mtpn, Myo9b, Nap1l4, Ncdn, Ndfip1, Ndrg4, Ndufa10l1, Ndufb10, Negr1, Nit1, Nptxr, Npy, Nrbp2, Nrsn1, Nsf, Nsmf, Nudt16l1, Ola1, Pacc1, Park7, Pcbp1, Pccb, Pde10a, Pde4b,
Pdia3, Pdp1, Pef1, Peli1, Penk, Pex2, Pi4ka, Pkig, Pld2, Plk2, Plpp3, Pmvk, Pnck, Ppa1, Ppp1ca, Ppp1cb, Ppp1cc, Ppp1r12c, Ppp1r1b, Ppp2cb, Ppp3ca, Ppp3r1, Prepl, Prickle3, Prkcz,
Prps1, Psma5, Psmb3, Psmc2, Psmd2, Psmd6, Plp1, Ptprn2, Pts, Puf60, Rab26, Ramp1, Ran, Rasl10b, Rbbp7, Rbis, Rbm39, Rere, Retsat, Rgs4, Rock2, Rpl12, Rpl32, Rpl39, Rpl6,
Rps11, Rps15, Rps19, Rps6, Rraga, Rybp, S100b, Sae1, Samm50, Sc5d, Sccpdh, Scd2, Scg5, Schip1, Scoc, Sdcbp, Sec11c, Sec61a2, Selenof, Selenow, Serp1, Sgcb, Sike1, Slc17a7, Slc25a36,
Slc25a4, Slc4a4, Smap2, Smim48, Smim7, Snn, Snw1, Sorbs2, Sparcl1, Spetex2gl1, Spop, Srsf5, Sst, St3gal5, St6galnac6, Stau1, Stau2, Stmn1, Dst, Sumo3, Swi5, Tac1, Tbca, Tbce, Tceal9,
Terf2ip, Thoc5, Tle5, Tmem134, Tmem147, Tmem14c, Tmem222, Tmem41a, Tmem65, Tmem80, Tnfsf12, Tollip, Tomm22, Tpsb2, Trappc2, Trim32, Tspan3, Tspyl4, Tst, Ttyh1, Txndc15, Tyro3, Uba2, Ubl3, Uqcc2,
Uqcrc2, Uso1, Vdac2, Vdac3, Vps4a, Wdr1, Wdr12, Wscd1, Yars1, Yipf5, Ythdf1, Ywhag, Ywhah, Zeb1
